CRCGN010_HEPG2_24H:B06
Homo sapiens, Harmonizome dataset Carcinogenome Chemical Perturbation Carcinogenicity Signatures

DMSO perturbation at 24 h in HEPG2 (Carcinogenome)

Set type: small molecule perturbation
Association: gene-small molecule perturbation associations by differential expression of gene following small molecule perturbation
Measurement: gene expression by L1000 assay

Increased expression (38):
- ABCC5 (ATP binding cassette subfamily C member 5)
- MLLT11 (MLLT11 transcription factor 7 cofactor)
- CARMIL1 (capping protein regulator and myosin 1 linker 1)
- CBR3 (carbonyl reductase 3)
- NUDT9 (nudix hydrolase 9)
- CDC45 (cell division cycle 45)
- EVL (Enah/Vasp-like)
- CYCS (cytochrome c, somatic)
- NR3C1 (nuclear receptor subfamily 3 group C member 1)
- HERC6 (HECT and RLD domain containing E3 ubiquitin protein ligase family member 6)
- GSTZ1 (glutathione S-transferase zeta 1)
- UBQLN2 (ubiquilin 2)
- ADRB2 (adrenoceptor beta 2)
- CHMP6 (charged multivesicular body protein 6)
- STK10 (serine/threonine kinase 10)
- MOK (MOK protein kinase)
- PNKP (polynucleotide kinase 3'-phosphatase)
- LOC122526780 (uncharacterized LOC122526780)
- MAP7 (microtubule associated protein 7)
- NR1H2 (nuclear receptor subfamily 1 group H member 2)
- C2CD2 (C2 calcium dependent domain containing 2)
- PEX11A (peroxisomal biogenesis factor 11 alpha)
- EGF (epidermal growth factor)
- KLHL9 (kelch like family member 9)
- PPARG (peroxisome proliferator activated receptor gamma)
- IKZF1 (IKAROS family zinc finger 1)
- RRS1 (regulator of ribosome synthesis 1)
- KCNK1 (potassium two pore domain channel subfamily K member 1)
- TNIP1 (TNFAIP3 interacting protein 1)
- TENT4A (terminal nucleotidyltransferase 4A)
- ETS1 (ETS proto-oncogene 1, transcription factor)
- ABHD6 (abhydrolase domain containing 6, acylglycerol lipase)
- MEST (mesoderm specific transcript)
- CTNNAL1 (catenin alpha like 1)
- IDE (insulin degrading enzyme)
- CXCR4 (C-X-C motif chemokine receptor 4)
- NACC2 (NACC family member 2)
- AGL (amylo-alpha-1,6-glucosidase and 4-alpha-glucanotransferase)

Decreased expression (23):
- CCNB1 (cyclin B1)
- ZNF586 (zinc finger protein 586)
- MAPK13 (mitogen-activated protein kinase 13)
- HSPB1 (heat shock protein family B (small) member 1)
- OXA1L (OXA1L mitochondrial inner membrane insertase)
- UGDH (UDP-glucose 6-dehydrogenase)
- GOLT1B (golgi transport 1B)
- PEG10 (paternally expressed 10)
- CCNB2 (cyclin B2)
- PPP2R3C (protein phosphatase 2 regulatory subunit B''gamma)
- IARS2 (isoleucyl-tRNA synthetase 2, mitochondrial)
- TARBP1 (tRNA guanosine 2 -O-methyltransferase TARBP1)
- FGFR4 (fibroblast growth factor receptor 4)
- SCAND1 (SCAN domain containing 1)
- LSM5 (LSM5 homolog, U6 small nuclear RNA and mRNA degradation associated)
- GNAS (GNAS complex locus)
- CASP3 (caspase 3)
- KDM3A (lysine demethylase 3A)
- CCDC86 (coiled-coil domain containing 86)
- PCNA (proliferating cell nuclear antigen)
- SPAG4 (sperm associated antigen 4)
- NGRN (neugrin, neurite outgrowth associated)
- WASHC4 (WASH complex subunit 4)
